# simvastatin

Organism: Homo sapiens
Source: DSigDB
Evidence: expression signature from Connectivity Map microarrays

Down in HL60 cells (4):
CCL2, CXCL8, ENPP2, IL1B

Up in HL60 cells (17):
- ADORA3 (adenosine A3 receptor)
- CCL20 (C-C motif chemokine ligand 20)
- DKK2 (dickkopf Wnt signaling pathway inhibitor 2)
- DUSP1 (dual specificity phosphatase 1)
- FKBP5 (FKBP prolyl isomerase 5)
- FLT3 (fms related receptor tyrosine kinase 3)
- IL13RA1 (interleukin 13 receptor subunit alpha 1)
- IL1R2 (interleukin 1 receptor type 2)
- KLF2 (KLF transcription factor 2)
- MAFB (MAF bZIP transcription factor B)
- PER1 (period circadian regulator 1)
- RHOH (ras homolog family member H)
- SDC2 (syndecan 2)
- TMT1A (thiol methyltransferase 1A)
- TPST1 (tyrosylprotein sulfotransferase 1)
- TSC22D3 (TSC22 domain family member 3)
- VSIG4 (V-set and immunoglobulin domain containing 4)

Up in MCF7 cells (5):
KLF6, KLF2, ATF3, EGR1, LDLR

Down in PC3 cells (10):
- HMGA1 (high mobility group AT-hook 1)
- CNOT3 (CCR4-NOT transcription complex subunit 3)
- YWHAE (tyrosine 3-monooxygenase/tryptophan 5-monooxygenase activation protein epsilon)
- ARHGDIA (Rho GDP dissociation inhibitor alpha)
- CXCL8 (C-X-C motif chemokine ligand 8)
- CCN1 (cellular communication network factor 1)
- CALR (calreticulin)
- BCL7A (BAF chromatin remodeling complex subunit BCL7A)
- PHLDA1 (pleckstrin homology like domain family A member 1)
- RCC1 (regulator of chromosome condensation 1)

Up in PC3 cells (32):
- ANKRD12 (ankyrin repeat domain 12)
- AQP3 (aquaporin 3 (Gill blood group))
- DMBT1 (deleted in malignant brain tumors 1)
- DUSP1 (dual specificity phosphatase 1)
- EEF1D (eukaryotic translation elongation factor 1 delta)
- EFNB2 (ephrin B2)
- EIF5B (eukaryotic translation initiation factor 5B)
- ENO1 (enolase 1)
- HEY1 (hes related family bHLH transcription factor with YRPW motif 1)
- HSP90B1 (heat shock protein 90 beta family member 1)
- JADE2 (jade family PHD finger 2)
- KLF2 (KLF transcription factor 2)
- KLF6 (KLF transcription factor 6)
- KLF7 (KLF transcription factor 7)
- KRT6A (keratin 6A)
- MED6 (mediator complex subunit 6)
- MT1F (metallothionein 1F)
- MT1X (metallothionein 1X)
- NEBL (nebulette)
- NNMT (nicotinamide N-methyltransferase)
- PER1 (period circadian regulator 1)
- PGK1 (phosphoglycerate kinase 1)
- PTGES (prostaglandin E synthase)
- RHEB (Ras homolog, mTORC1 binding)
- RHOB (ras homolog family member B)
- RNASE4 (ribonuclease A family member 4)
- RPAIN (RPA interacting protein)
- S100P (S100 calcium binding protein P)
- SCNN1A (sodium channel epithelial 1 subunit alpha)
- SLC16A3 (solute carrier family 16 member 3)
- STC1 (stanniocalcin 1)
- TWF1 (twinfilin actin binding protein 1)
